Precisely alterations molecular targeted selected, PMC5480027 (Table1)
Homo sapiens, Enrichr library Table Mining of CRISPR Studies

Study: PMC5480027
Set type: hits from tables of published CRISPR screens

Genes (11):
APAF1, BCL2, BRAF, CTLA4, DNMT1, DOT1L, EZH2, HDAC9, MGMT, MS4A1, PD1
